Organism: Homo sapiens
Source: Harmonizome dataset DeepCoverMOA Drug Mechanisms of Action
Set type: drug perturbation
Association: gene-small molecule associations by differential expression of gene following small molecule perturbation
Measurement: protein expression by mass spectrometry

High expression (100):
MYO3A ZSCAN32 NAA38 S100A2 RPLP1 UBE2G2 ZMYM6 CKS2 KLHL20 FBXW7 PPP1R13B HSBP1 ATP6V1F EIF4EBP1 ACTN4 PPP1R26 BORA SPC24 MDP1 ZNF22 YAE1 BRK1 DOCK11 TIMM10 COX5A
TSSC4 HAPLN3 BID LSM5 PTMA RPE XTBD1 PFDN5 RUFY3 TMEM160 NFYB ZNF226 TAF1L SH3RF2 BAG4 TLCD4 PAIP2 SSNA1 TRIAP1 B2M POLR2J SLC2A4RG POMP MXRA7 ANAPC16
BLOC1S2 SUV39H1 POLQ H3C1 ZGRF1 CIAO2B DCTPP1 GATC DBI ATG4A AKT1S1 GID8 C12orf57 ATF6B SMTN SLF1 RNF17 SGTB ARL13B MTPN DISP2 BORCS7 B4GALT3 PTPN18 BCAS2
GATA6 DPY30 KLHL15 PKNOX1 HINT1 ZNF35 NOS1 UBXN2B EPOP MRPL12 ATP5F1D SECISBP2 ZRSR2 PLAUR KLF10 CSTF2 MYNN DOHH NDUFAB1 ORC3 GTSF1 ACVR2A CCDC57 APEX2 AAMDC

Low expression (100):
- ZFP62 (ZFP62 zinc finger protein)
- SPATA31H1 (SPATA31 subfamily H member 1)
- EYS (EGF-like photoreceptor maintenance factor)
- ENTREP3 (endosomal transmembrane epsin interactor 3)
- ZFPM1 (zinc finger protein, FOG family member 1)
- SFXN5 (sideroflexin 5)
- MCRIP2 (MAPK regulated corepressor interacting protein 2)
- COL6A3 (collagen type VI alpha 3 chain)
- MT-ND4 (mitochondrially encoded NADH dehydrogenase 4)
- ZDHHC8 (zDHHC palmitoyltransferase 8)
- NR1D2 (nuclear receptor subfamily 1 group D member 2)
- LAPTM4A (lysosomal protein transmembrane 4 alpha)
- BLOC1S5 (biogenesis of lysosomal organelles complex 1 subunit 5)
- TMEM97 (transmembrane protein 97)
- ALDH1A1 (aldehyde dehydrogenase 1 family member A1)
- C1QTNF3 (C1q and TNF related 3)
- CHRD (chordin)
- SLC35B3 (solute carrier family 35 member B3)
- SELENOK (selenoprotein K)
- THBS2 (thrombospondin 2)
- IGSF8 (immunoglobulin superfamily member 8)
- DDT (D-dopachrome tautomerase)
- NPTXR (neuronal pentraxin receptor)
- CCDC167 (coiled-coil domain containing 167)
- FYN (FYN proto-oncogene, Src family tyrosine kinase)
- SDHAF4 (succinate dehydrogenase complex assembly factor 4)
- ABHD2 (abhydrolase domain containing 2, acylglycerol lipase)
- PCLO (piccolo presynaptic cytomatrix protein)
- FTL (ferritin light chain)
- UNC5B (unc-5 netrin receptor B)
- PPP1R15A (protein phosphatase 1 regulatory subunit 15A)
- HRH1 (histamine receptor H1)
- EIF2AK3 (eukaryotic translation initiation factor 2 alpha kinase 3)
- IGFBP3 (insulin like growth factor binding protein 3)
- TNFAIP1 (TNF alpha induced protein 1)
- GRAMD4 (GRAM domain containing 4)
- FDXACB1 (ferredoxin-fold anticodon binding domain containing 1)
- ALG10B (ALG10 alpha-1,2-glucosyltransferase B)
- FAM219B (family with sequence similarity 219 member B)
- NPDC1 (neural proliferation, differentiation and control 1)
- DPP4 (dipeptidyl peptidase 4)
- ABHD4 (abhydrolase domain containing 4, N-acyl phospholipase B)
- HSPA8 (heat shock protein family A (Hsp70) member 8)
- STX1A (syntaxin 1A)
- ITGB2 (integrin subunit beta 2)
- C6orf141 (chromosome 6 open reading frame 141)
- APOBEC3G (apolipoprotein B mRNA editing enzyme catalytic subunit 3G)
- SYNPO (synaptopodin)
- TAB3 (TGF-beta activated kinase 1 (MAP3K7) binding protein 3)
- SLC25A14 (solute carrier family 25 member 14)
- YIF1A (Yip1 interacting factor homolog A, membrane trafficking protein)
- RNF170 (ring finger protein 170)
- MT-ND5 (mitochondrially encoded NADH dehydrogenase 5)
- CYP1A1 (cytochrome P450 family 1 subfamily A member 1)
- ABHD3 (abhydrolase domain containing 3, phospholipase)
- SEC11C (SEC11 homolog C, signal peptidase complex subunit)
- DGAT1 (diacylglycerol O-acyltransferase 1)
- MMP14 (matrix metallopeptidase 14)
- CTDSPL (CTD small phosphatase like)
- RAB8B (RAB8B, member RAS oncogene family)
- DST (dystonin)
- SLFN5 (schlafen family member 5)
- KDELR3 (KDEL endoplasmic reticulum protein retention receptor 3)
- NLGN2 (neuroligin 2)
- FBXL8 (F-box and leucine rich repeat protein 8)
- PXMP4 (peroxisomal membrane protein 4)
- TNFRSF6B (TNF receptor superfamily member 6b)
- CXXC5 (CXXC finger protein 5)
- CBR1 (carbonyl reductase 1)
- LRP10 (LDL receptor related protein 10)
- RFNG (RFNG O-fucosylpeptide 3-beta-N-acetylglucosaminyltransferase)
- MYADM (myeloid associated differentiation marker)
- BLTP1 (bridge-like lipid transfer protein family member 1)
- SLC17A5 (solute carrier family 17 member 5)
- LENG9 (leukocyte receptor cluster member 9)
- FAT2 (FAT atypical cadherin 2)
- EVL (Enah/Vasp-like)
- CEMIP (cell migration inducing hyaluronidase 1)
- NTSR1 (neurotensin receptor 1)
- ARHGEF4 (Rho guanine nucleotide exchange factor 4)
- ZNF525 (zinc finger protein 525)
- TSPYL2 (TSPY like 2)
- NCOA1 (nuclear receptor coactivator 1)
- NRP1 (neuropilin 1)
- ADPRHL1 (ADP-ribosylhydrolase like 1)
- CYBRD1 (cytochrome b reductase 1)
- ENO1 (enolase 1)
- PLEKHN1 (pleckstrin homology domain containing N1)
- SERPINE1 (serpin family E member 1)
- CERCAM (cerebral endothelial cell adhesion molecule)
- PIGL (phosphatidylinositol glycan anchor biosynthesis class L)
- CHN1 (chimerin 1)
- TMEM120A (transmembrane protein 120A)
- SEMA3B (semaphorin 3B)
- CRIP1 (cysteine rich protein 1)
- CRLF1 (cytokine receptor like factor 1)
- CSGALNACT2 (chondroitin sulfate N-acetylgalactosaminyltransferase 2)
- ABCC5 (ATP binding cassette subfamily C member 5)
- EPB41L5 (erythrocyte membrane protein band 4.1 like 5)
- DNPH1 (2'-deoxynucleoside 5'-phosphate N-hydrolase 1)

Gene list: Prucalopride
Link: https://pubchem.ncbi.nlm.nih.gov/compound/3052762
